Organism: Rattus norvegicus
Source: Enrichr library DrugMatrix
Set type: genes differentially expressed in rat or human cells and tissues after a compound
Resource: https://ntp.niehs.nih.gov/drugmatrix/

Up-regulated or higher (267):
Atp6ap2, Arhgdib, Gbe1, Ceacam1, Cd37, Rbbp7, Atp6v1a, Hif1a, Rab27a, Acyp1, Hmgb1, Selenoh, Hmga2, Nme2, Lcp2, Ralb, Mrfap1, Galnt2, Clec4a3, Zc3h15-ps3, Dync1i2, Stag1, Cfl1, Eif3h, Jchain,
Nop58, Skap2, Srgn, RGD1564906, Dnase1l3, S100a9, Rps17, Rnf130, Pacc1, Kdelr2, Lsp1, Prr13, Rnaset2, HIAT1, Rab11a, Osbpl9, Ptpn11, Lcn2, Sypl1, F5, Sub1, Churc1, Bola1, Mgst1, Lamp1,
Ap1s2, Rilpl2, Unc93b1, Anp32e, S100a4, Cdkn2c, Tcp1, Psme2, Cnp, Myh9, Lrg1, Mxd4, Stt3b, Ankrd13c, Txn1, Rps7-ps20, Hopx, Vim, Ola1, Arl8b, Tyrobp, Rbm8a, Psme1, Wbp1l, Wipf1,
Micos10, Dlgap5, Atp5mf, Tspan3, Flna, Cxcl12, Tgoln2, Hrg, Ptcd3, Jtb, Ptpn6, Tnfsf13, Acly, Pglyrp1, Gpsm3, Ldhal1, Ywhae, Tmem167b, Snrnp27, Hmbs, Fhl1, Sfpq, RGD1561181, Tomm22, Trappc2,
Rere, Pgam1, Atp5mc1, Nomo1, Baz1a, Uqcrc2, Snw1, Yipf5, Anxa1, Babam2, C1h11orf58, Krcc1, Nfe2, Chmp5, Zfp36l2, Rpl23, Prg2, Oas1k, Pdlim1, Rpl10, Sh3bgrl3, Msl1, Coxfa4l3, Adora3, Inhbe,
Ndel1, Npy, Uba2, Tfrc, Fbxw5, Ndufb11, Cs, Use1, Popdc2, Bpgm, Il16, Cept1, Plac8, Nptn, Clta, Bzw2, Copb2, LOC366772, Commd8, Tmed9, Ppp1cb, Rps8, Memo1, Rab6a, RT1-DMb,
Ankrd10, Cks2, Rack1, Glul, Ttyh3, Atp5f1a, Rsad2, Ran, Stk10, Cdkn3, Sptbn1, Ccl6, Fgf9, Spcs3, Arrb2, Rnpc3, Rmc1, Dnmt1, Urod, Diaph1, Nkg7, Qki, Rpl32, Etnk1, Lrpap1,
Atp5f1c, Akt1, Ewsr1, Cox5a, Mdh2, Fgl2, Vrk3, Usp33, Gmfg, Bcap31, Polr2g, Cebpd, Tmem50a, Plbd1, Tmed10, Txnip, Cr1l, Cbfb, Rhog, Tln1, Hnrnpm, Lgals3, Gsap, Rpia, Stmn1,
Irak1, Mki67, Lcp1, Ndufb5, Tsc22d4, Brk1, Psma5, Lypla2, Capg, Runx1, Tmed7, Rnasel, Rheb, Ccz1, Fmc1, Snrpel1, Arhgef3, Dstn, Cggbp1, Vdac3, Tm9sf2, Pnp, Ifngr1, Glcci1, Chchd3,
Cdv3l1, Prelid1, Calm2, Ostf1, Ybx3, HIST1H4B, Os9, Brox, Mmp9, Son, C1qbp, Serp1, Dgat2, Tagln2, Itgb2, Gpnmb, Pdcd6ip, Cnppd1, Sdcbp, Macroh2a1, Rps15, Cd53, Pon2, Uqcrh, Mmp14,
Cd74, Hnrnpk, Rps6, Usp14, Pcbp1, Notch2, Atp2b1, Slc40a1, Wdr1, Wdr13, Ndufa3, Phb2, Ranbp9, Hp, Fcnb, Snx3, Snrpb

Down-regulated or lower (333):
Cnpy3 Bsg Hemgn Trappc1 Chd4 Tmem256 Racgap1 LOC312678 Prf1 Nop53 Nedd4 Luc7l2 LOC100912041 Id3 Hipk1 Sdhb Tubb4b Fxr2 Ncbp1 Ppp1r9b Dek Lyz2 Cib1 Prc1 Pklr
Rps20 Gapvd1 Rnf5 Vps51 Eif4e2 Cdc25b Dusp2 Dohh Ncln Ypel3 Acta2 Brd2 Prpsap2 Cox7a2l Spc24 Usf2 Tmem176a Usp5 Nudt16l1 Csrp1 Atp5f1d Rfc2 Src Prdx4 Kmt5a
Mag Tmpo Arl4a Rnps1 Scoc Cdc42 Itm2c Actl6a Fbl Smad5 Pts Erp29 Snx5 Zmat2 Arid2 Ctbp1 Atg16l1 Kmt2b Cabin1 Unc119 Atg101 Cmpk1 Tmem14c Psmd4 Rbm3
Hnrnpf Zfp414 Anapc15 Atp6v1c1 Psmd13 Lbr Arhgap45 Ndufb8 Ppp1ca Ppp1r12c Psmd2 Arrdc1 Bcas2 Rpl10a Kmt5c Mybl2 Kifc1 Cdc45 Cndp1 Btf3 Phospho1 Apoa1 Baz1b Cops4 Slc6a18
Gypc Kcna2 Minpp1 Setd1a Eif5b-ps1 Tpt1 Cic Rhoc Capn1 Syk Pgls Stradb Khk Pabir1 Trrap Rnf10 Psmb10 Nup210 Stk38 Rgr Morc3 Grn Slc4a1 Immt Gdi2
Banf1 Rab11b Ibsp Pom121 Mcm4 Polr2c Dazap1 Hbs1l Nsun2 Mrps5 Ptpa Cotl1 Arap1 Puf60 Sf3b2 Amigo3 Cep85 Gadd45a RGD1563521 Ssna1 Psmd3 Srrm2 Sumo3 Hmgb2 Lage3
Alad Als2cl Fam111a Mbd3 Git2 Nlgn2 Map3k12 Clk3 Mob2 Abtb1 Gtpbp2 Dync1li2 Psmc4 Spp1 Pck2 Maf1 Mxd3 Atp5pb Cnn2 Rpl39 Gpx3 Bloc1s2 Slc7a7 Orm1 Ucp2
Mgat3 Atp1b3 Fth1 Rpl6 Hfe Akt2 Ca2 Ppp1cc Idh3g Atosb Slc16a1 Kcnn4 Tubb5 Usp7 Chd3 Lig1 Farsb Taldo1 Pola2 Prph Mrpl9 Pmvk Cdh1 Ddx39a Tbca
Tardbp Hmox1 Cc2d1b Srsf5 Gsta2 Tarbp2 Tgfbr1 Creg1 Oxa1l Smco4 Slc7a9 Bach1 Serbp1 Ubqln4 Mta2 Map2k5 Serf2 Fbxo7 Ifrd2 Abcb10 Dennd4b Eif2s1 Nme1 Sae1 Slpi
Atp5mc3 Col1a1 Mdc1 Ubqln1 Sert1 Cnot8 Hmgn3 Haus4 Arf5 Ndufa5 Rps10 Col10a1 Psmb3 RT1-Da Ccni Prkag1 Incenp Gata1 Cdk1 Adgre5 Pilrb2l2 Lgals3bp Katnbl1 Ypel4 Rpsa
Pecr Sft2d1 Vdac2 Eef1g Ing4 Atp13a1 Trir Prps1 Rpl12 Cyb561a3 Arpc1a Mrpl28 Psma1 Hspa8 Rpl21 Fermt3 Numa1 Npm1 Ints13 Polr1h Rrp7a Rps19 Ptp4a3 Samm50 Isca2
Exosc2 Bap1 Kel Pcna Apeh Pik3cd Rpp30 Rrm1 Fnbp4 Alas2 Asns Lamtor2 Canx Slc20a1 Trim28 Fancd2 Mkrn1 Tuba1b Psme4 Gnb1 Tfdp1 Dhrs1 Cmtm7 Adprs Copz1
Srrm1 Cln6 Sars1 Prdx2 Nap1l1 Eif4g2 H1f0 Stmp1 Atad2 Ddx27 Clk4 Tpm4 Gss Cd36 Mrpl16 Asb6 Atp5mc2 Kansl2 Dnajc9 Prcc Acp5 LOC682398 Emc6 Wbp2 Hal
Fech Ctdsp1 Lrba Sparc Arl5c Guk1 Selenop Atp6v0b

Set: Vincristine-0.05 mg/kg in Saline-Rat-Bone marrow-0.25d
